Organism: Homo sapiens
Source: BioGRID ORCS
Library: Toronto Knockout version 3 (TKOv3) (CRISPRn, knockout, Cas9)
Format: Pool, negative selection
Genes scored: 18053
Analysis: BAGEL
Study: Feng X (2022), PMID 35559673

Hits (1859):
RPL14, POLR3H, SSU72, GPN3, SUPT6H, POLR1B, CCT6A, PRPF38B, SYMPK, RACK1, POLR2L, DDX51, ATP5F1B, DUT, CCT3, RANGAP1, EIF3F, RPS11, NUP93, PCNA, LRR1, PRPF38A, CENPM, RPL38, PLK1,
EIF3A, KPNB1, TPT1, RPL8, HSPA9, RAD51D, CDK9, HNRNPK, PSMB7, CCT2, RPL11, TXNL4A, DDX46, RAN, IBA57, PRPF8, VARS1, TSEN54, EXOSC4, RPP25L, NUP50, SS18L2, MRPL41, RRM1, NXT1,
MRPL57, VARS2, INTS11, HAUS3, GTPBP8, PCBP1, POLG2, GET1, PSMC6, LARS2, SUPV3L1, PSMA4, KATNB1, URB1, PSMD7, NOP58, MRPS16, KTI12, SRSF1, NAA38, ELOB, ELP5, RCL1, LSM2, MRPL28,
GPN1, LUC7L3, TONSL, HEATR1, EIF3D, TLK2, PSMB4, GINS2, CDC123, ALG1, MRPL44, SF3B4, HIRA, DKC1, HYOU1, RBBP4, POLR2D, CFAP298, EIF2S1, BUB3, EIF3G, RPL10A, LTO1, THOC7, RPS9,
UTP23, MRPL13, RBM25, RARS2, NUP85, WDR77, MRPL38, UQCRFS1, POP5, DARS2, NGDN, MARS2, ISG20L2, KIF14, EXOSC5, ERCC2, PPP1R8, CIAO2B, DNM1L, PSMC5, WDR82, HSPA5, PES1, ARF4, COPA,
DHX37, ERH, RPS2, CTC1, DHX15, SMU1, FTSJ3, YBEY, NDOR1, NUDC, LONP1, PSMA6, FBL, SLC35B1, ZNF207, NIP7, DDX11, CDCA8, MRPS11, EIF3I, SNW1, SOD2, MAD2L2, LSM7, PPP1R12A,
RPP30, POLR2C, C1QBP, PSMG3, WDR1, CPOX, DHX9, TBCA, NUF2, VMP1, CCT8, TFB2M, CEBPZ, PMPCA, SRP14, TCP1, NUP133, INTS9, RRP1, NOC4L, TRIT1, PSMD12, AARS1, MCM3AP, GRB2,
PHB2, GRPEL1, CCT5, MTOR, PSMA5, TRRAP, DNAAF10, NUP62, PREB, PUF60, CACTIN, ALYREF, SACM1L, SMC4, CENPN, OGT, ATP2A2, NOP9, TRAIP, DBR1, TWNK, GARS1, EIF3M, CDCA5, COPS6,
HNRNPU, HEMK2, PSMD4, MSTO1, DYNC1I2, TEFM, COASY, UTP15, TRAPPC1, PSMB2, CDIPT, NSMCE1, SBNO1, GNL3, RTCB, HAUS4, RPL3, RPL27A, RMP24, DRD5, MTPAP, NAA50, IARS1, ZNF407, ATP6V1B2,
UTP4, ELL, NXF1, MCM4, TSR1, DYNLRB1, CIAO3, LSG1, GEMIN8, THOC3, CDC45, NLE1, ALG2, CDC5L, EXOSC2, SLC7A6OS, NEDD1, QRSL1, CSTF1, NDUFS2, UBE2M, CDT1, PDCD11, SUPT16H, SRSF3,
MOCS3, NSMCE3, FEN1, NOP16, CDC16, WDR24, CPSF4, RPS5, TUBB, DIS3, KIF2A, WDR5, CIAO1, CFAP410, MED18, RPS3, LSM6, CTPS1, RPS14, KANSL2, MTG2, SRBD1, NOP2, FCGR1A, RAE1,
HMGCR, RPA1, RPL7, NDUFB9, COX7C, SNRPD1, POLR1A, TFAM, NRF1, NCAPH, LCN10, ADSL, THAP1, FARS2, PRPF40A, YRDC, DDX23, SF3B3, SHQ1, COX17, MECR, BRD8, HUS1, GPS1, TPI1,
ZNHIT2, TACC3, PKMYT1, RRM2, PSMB5, DHDDS, NOL6, RBM17, ELP6, RPL18A, MRPL27, WBP11, NAA25, PFN1, GLRX5, WDR12, RAD51, IMP4, ERCC6L, DDX49, TOMM22, TICRR, TRMT5, INTS8, PSMA7,
EIF2B5, POLR3C, BOP1, DHPS, NUP205, PTPA, PLRG1, ARMC7, ANAPC4, TUBGCP4, RAD21, SF3B1, KIF22, GINS3, ACTR2, CDC37, TEDC1, POLR3K, DHX8, NAA30, KIF18A, TSFM, NCBP2, ATP5F1D, CNOT3,
ESPN, KANSL3, CPSF1, SMC3, EIF4A3, NCAPD2, XPO1, DMAP1, TOP3A, BUD31, HSF1, UTP20, ACTR10, SNRPD2, ABCE1, MRPL50, EIF5B, LCN8, MRM2, HINFP, LIAS, CDC73, GMPPB, CHERP, FXN,
NDUFB10, WDR33, MRPS34, AFG3L2, COPS5, METTL3, GET3, SNRNP27, NVL, SPOUT1, HGS, RNPS1, NAA20, GTF2B, SDAD1, NUP88, CTDNEP1, GCSH, SRP9, SEC61A1, MRPL53, RABGGTB, MRPS12, SARS1, NHP2,
RPP21, DHX33, AURKAIP1, EIF3E, PSMA2, FAM106A, ARCN1, CDC6, EIF6, RRP9, MAK16, LRPPRC, SPC25, COA7, GTPBP10, CINP, TUBG1, HAUS8, STRAP, EEF1G, MOGS, CFDP1, RBFA, RPL30, MALSU1,
MRPS21, KNTC1, FLYWCH1, MRPL48, DDX21, PSMB3, SKIC8, LAGE3, GEMIN5, EXOSC8, CSNK2B, TRIM37, RPL4, RPS8, MEPCE, PSMC1, DDX56, RNMT, YARS1, CCT4, EEF2, PRPF3, IPO13, DMAC1, INTS15,
MPHOSPH10, PABPN1, SF1, NOTUM, ABT1, HDAC3, NSUN4, NDUFAF3, DSN1, MRPL45, RBBP5, SKA2, CHMP5, DTL, ACTR1A, KIF23, HAUS5, POLE, DDX59, XRCC3, COPB2, RMP64, HYPK, EXOSC6, MED30,
PSMA3, RUVBL1, MRPS23, BAZ1B, WDR18, PFDN2, NOP56, DDX52, MARK2, DLST, MTREX, LCN15, CRCP, ALG14, NOB1, NUP58, KIF20A, NDC80, DDB1, WEE1, CKAP5, HMBS, WDR43, NARS1, LMNB1,
POLD3, PAFAH1B1, FAAP100, UBA52, ESPL1, URM1, TMEM258, MRPL4, POP7, NOL9, XPO5, PTBP1, MRPL10, FARSA, PRMT5, TEX10, OIP5, CYC1, COG8, CASC3, TOP2A, TTC27, NCAPG, IQGAP3, ORC1,
DNAJC11, RFC5, NELFCD, PSMD3, CHORDC1, RPS19BP1, MRPS6, POLR3B, USP10, CENATAC, SMG1, ZNF830, MED14, ANAPC2, ATM, PDAP1, NDUFA13, DAD1, GBF1, POLR2E, UQCRH, PPP6C, RPL35, PTP4A2, PRORP,
MYC, WAPL, ELP4, ORC6, SF3A3, RPS23, PELO, CENPX, WRAP53, RPLP1, TUBD1, MFAP1, SF3B2, SNAPC4, DYNC1LI1, NELFB, HTATSF1, ILF2, FBXW11, UBE2S, HSD17B10, TIMM50, CHAF1B, OPA1, BANP,
CA4, PTCD3, UBE2I, ATP5PO, RPL23, CHEK1, CDK11A, RPE, POLR1C, RPL35A, CDK7, GPN2, CDC23, MASTL, ALDOA, NDUFC1, MRM3, RBBP6, PET117, MRPL35, KPNA2, CTCF, OGDH, COX11, SPDL1,
RPL37A, NONO, SLC22A31, PLA2G12A, UBTF, CDK10, ANKLE2, SAE1, RPL36, VPS28, SF3B5, PTPMT1, SYS1, EEFSEC, RPL34, SRP68, RPS25, DCTN5, ABHD11, POLE2, TPR, CARS2, RPP14, MIPEP, NUCLEOLIN,
MRPS18B, DNTTIP2, ECD, BUB1B, DAP3, XRCC5, TOMM70, PGGT1B, RPS15A, FNTB, MVD, CENPW, SMARCA5, UBA3, FAU, TAF13, NSF, RPN2, JMJD8, SERBP1, RPL28, TXN2, BAP1, RPL27, EEF1A1,
COX5B, SF3A2, MCMBP, DNAJA1, CUL1, EIF3J, GFER, UIMC1, TTF2, PPP4C, INTS6, DDX27, NDUFAF8, NELFA, MRPL33, TIMELESS, ZBTB17, KAT2A, CUL2, RUVBL2, SAP30BP, MRPL37, C19orf25, CTU2, U2AF1,
NUS1, SNRPA1, RPA3, SMG5, RPS13, NPAT, DDX5, PAK1IP1, SMARCD1, RNASEK, EFL1, MEX3A, PMPCB, HAPLN2, RBM39, SMG7, POLRMT, NDC1, VPS25, ATP6V0C, CHAF1A, THG1L, EIF2B1, RAD51B, PDCD7,
BCS1L, RPN1, C20orf173, THOC5, RAD9A, NDUFB6, URB2, RACGAP1, TRMT61A, RRP7A, INTS4, EIF3H, SMNDC1, SCO2, SCD, G6PC1, AASDHPPT, POLR2H, COPS4, MSRB1, DSCC1, PTPN23, NUDT17, THOC2, EWSR1,
RNF113A, COX5A, SAMM50, PLK4, CENPO, TERF2, CNKSR2, XRCC2, TUBGCP3, DPH7, SEPSECS, RPL10, RPA2, BUB1, TAF5, POLR2G, ZPR1, TP53I13, PSMB1, DDX24, DDX41, SDHA, CIMAP2, NOL11, CLNS1A,
PGD, PRDX1, KANSL1, LAS1L, PSMD6, DDX28, HAPSTR1, CENPT, UQCRC2, DHFR, RPL32, MZT1, MRPL2, HES3, LAMTOR5, PHAX, SNRNP200, BANF1, TINF2, RPL19, SHBG, SRSF11, ARPC4, TIMM44, RPL18,
SMG6, EGFL7, TKT, MST1, TRAPPC11, ABCF1, RIOK2, UQCRC1, NUP155, IMP3, RPL15, NDE1, CALML6, DTYMK, BYSL, MPP3, MRPS14, RANBP1, RCC1L, CCNK, TIMM10, NOP14, LSM3, MCM6, TOR4A,
PMVK, PSMD11, PPIL4, DDOST, SKA3, LCN1, LCN6, SNAPC2, CARD9, RBX1, RPTOR, PRKRIP1, KIN, CENPC, SMC1A, DPAGT1, TEKT4, COL1A1, SBDS, FURIN, ANKRD49, USH1G, VPS29, AP2S1, CCNA2,
NDUFB7, LLGL1, RPP40, MRPL21, TIPRL, RTEL1, CPSF2, SYNGR3, TUBE1, GTF2A2, TRIP13, PGS1, DRAP1, METTL16, PRIM1, SLC25A33, RPSA, INTS13, CSE1L, ZNF622, TAF1C, SYT12, DDX39B, SRP19, C1D,
CENPK, PLEKHM1, RPS29, COPE, COPS8, CDC40, HSCB, EIF2B3, SF3A1, SAP18, PARS2, ECHDC2, CACNB3, BIRC5, RAD17, NACC2, BFAR, UTP6, MRPS18C, PAXBP1, DRGX, U2AF2, ROMO1, MTRF1L, GTF2E2,
NUP43, DMPK, ELAC2, NDUFAF4, CDK1, VCP, BRCA1, RPS16, KARS1, MED24, CDK12, NDUFA11, DLD, ETF1, MCM2, IDH3A, HSPA14, NAE1, ATP6V1F, CATSPER1, THOC6, TARDBP, DONSON, UROD, PDPK1,
DDX10, YTHDC1, INPP5E, MMS22L, NUP98, SYVN1, SNRPF, MRPL15, CLASRP, UTP11, EBNA1BP2, RPUSD4, SART1, EXOSC7, SPCS3, SLC50A1, ADAMTSL4-AS1, SRSF6, TRAPPC8, HUWE1, ELP2, PSMD2, CFAP20, CCNH, KRR1,
HMGCS1, NDUFS1, PMF1, SLFNL1, MRPL12, IPO7, TUT1, HNRNPH1, STRADA, HAUS6, RPRD1B, PDCD5, CD8B, COPB1, GAPDH, AAMP, CAPZB, MFN2, ATL2, PRP4K, MRPL24, MRPL22, TAF12, KAT5, DMRTB1,
RPS18, MED26, ABCC6, LARS1, DNAJA3, NFYC, PRPF4, ZKSCAN5, COPG1, RSAD1, EIF1AD, TDP2, COQ4, PRMT1, PSMC3IP, WDR46, CCNB1, NOL7, TSEN2, PFAS, RANBP2, ALG13, VPS35, SART3, CCDC86,
INO80, MCM10, RHOF, TOMM40, PSMB6, UPF2, MTIF2, CTDP1, RFC3, CMPK1, PSTK, SHLD2, ZNHIT3, CAVIN1, MED7, SDE2, EIF1AX, AFG2A, SUGT1, ZNF574, NUFIP1, ATP6V1A, RAD1, CIP2A, EP400P1,
TLCD1, MED11, CUL3, PHF12, NPDC1, ORC2, PDRG1, WDR75, EIF2AK3, ERAL1, FANCF, CTSK, XRN2, C9orf78, ANAPC11, SUZ12, CMTR1, MLST8, ARL2, CHTF8, NFATC2IP, HADHA, RPAP1, PPIE, RPL7A,
TBL3, CDCA3, CRNKL1, MED8, TYMS, RPF2, TSLIG3B, XAB2, SSRP1, PRPF19, TANGO6, FDXR, RFC2, NDUFB8, MRPL14, POLR2I, TSR2, FOXRED1, RPS19, INTS3, SUPT5H, RHBDF1, DCTN3, TARS2, GNL2,
EAF1, ATP6V1D, XRCC6, EIF4E, DNLZ, MIS18BP1, AHCTF1, SNRNP40, PPP1R11, PNPT1, GTF2H3, ZBTB45, WARS2, DIDO1, NCF1, ILF3, DOHH, PSMD13, TTI1, METTL1, SLC25A3, UBE2C, POLR2B, TMED2, SNUPN,
ISCA1, GPI, SETD1A, PDCL, RPF1, ISCA2, GALK1, GLE1, INTS5, TBCB, DYNC1H1, TBCE, POT1, PNPLA7, MED6, STUB1, LRRC41, FAM89B, SLBP, RFT1, SP2, HSP90B1, EARS2, NIT1, TFB1M,
EIF1, ABHD17A, POLD2, KAT8, PAIP1, AQR, WDR74, ECHS1, MRPL17, PGAM5, SRF, OXSM, TRAPPC3, EIF4A1, NEDD8, NAA35, ENO1, ZZZ3, TIMM22, COPS3, RNGTT, HSP90AB1, EIF3B, CIAPIN1, NUDCD3,
NCAPG2, SEM1, PDXDC1, MED17, UBA2, PSMC3, RRS1, NEK1, ERCC3, TEPSIN, PITRM1, ENSA, YAE1, MTFMT, UBR4, HNRNPL, USP7, DPP7, TAF8, DLL3, IDI1, WDR4, DCTN2, NOLC1, UROS,
RTTN, PFDN5, NAPA, EXTL1, ACTL6A, SNU13, TBKBP1, RBM48, ATP6V0B, CENPI, TMEM210, PRPF31, CAMSAP1, DPM2, RPIA, THOC1, CXXC1, ZC3H7A, PSMC2, SOD1, DDX54, TOE1, NDUFB11, NOC3L, G6PD,
IGF1R, PIH1D1, SEPTIN4, BRIP1, NUP214, INHBE, DEXI, AURKA, GEMIN2, JTB, CHMP2A, MRPS28, PA2G4, CREBBP, SDHB, PERM1, FKBPL, MRPL39, MCRS1, RPRD1A, GABPA, SRFBP1, GEMIN4, TTC4, GRWD1,
MBTD1, TEN1, MNAT1, CHCHD4, DPH3, AATF, NAA10, CHD1, LTV1, INTS10, PPP1CB, CENPH, POLE3, ATG9A, LYRM4, GFM2, UBAP1, EMC1, TUFM, PSMG4, MRPL42, RRP12, FAM234A, U2SURP, RPL5,
TRAPPC4, CTR9, ARNT, PDCD2, PROCA1, STAG2, UPK3BL1, DCLRE1B, TOP1, GPATCH8, ELP3, KLHDC9, GTF2H1, GUK1, PRKRA, ACTR6, DHODH, DDX42, ANKRD34A, GATB, GFI1B, SUPT4H1, UQCRB, RNPC3, RCC1,
TUBGCP2, DNAJB12, MARS1, OTOP1, CDK2AP1, OTUB1, GAR1, APOLD1, POLR1G, ZNF205, UXT, AHCY, RNASEH2A, SNF8, CSF3, NUP153, RPUSD3, TBP, UBR5, MRPL34, ARIH2OS, ATP6V0D1, TRUB2, SMPDL3B, DDN,
MORN4, ZCCHC9, RCOR2, DPH1, PRCC, KCNT1, PI4KB, ASH2L, EXOSC10, IGF2BP1, UMPS, TBCD, RHOT2, OLA1, DCAF13, STAMBP, GTPBP4, PRSS27, COX6B1, RETREG3, MYG1, SRPRA, YJU2, ATP6V0A2, POLR3A,
RAB11FIP3, METRN, MED25, PNKP, HIGD2A, FOSL1, HIP1R, YKT6, HACE1, PLEKHD1, WDR25, RAD54L, INTS1, CYP27B1, NDUFB2, DCTN1, ATXN7L3, YEATS4, ALX3, ZNF213, RABL6, HADHB, USP48, INTS7, SLC25A19,
MCTP1, XTBD1, METTL17, NMT1, UBE2T, RAPGEF3, YY1, ANXA9, NPLOC4, PSMD14, MAP2K7, CHMP4B, MAPKAPK5, MRPS10, ZBTB35, MRPL40, GTF2H4, TOR3A, QARS1, POLR1H, TELO2, TMEM160, RRN3, LSM10, MZT2B,
CHMP6, HROB, BARD1, XRN1, NKAPD1, RABGGTA, TAF6, SURF2, USP5, CARS1, C12orf57, TNS2, WDTC1, GTF2A1, GLS2, CIT, SSR2, C19orf53, PRR35, RBMX, NDUFAB1, TUBB4B, MZF1, HNRNPF, COQ10A,
TAF3, SYT15, FBXL12, TSLIG1, PWP2, CENPA, COXFA4L2, MUC1, CLCC1, BTK, MTHFD1, DARS1, TAF6L, ILK, RAB13, HAGH, DNAJC17, DDX55, NDUFA10, ZW10, LSM5, ATP5PB, EXOSC3, FXYD6, POLR1E,
OVCH1, MRPS24, MINDY1, PLEKHG4B, POLR2K, MRPS22, COX14, CCDC144A, ERCC1, MRPS35, EIF5AL1, TTC1, HDAC5, NTHL1, CSNK1G2, TRNT1, TRMT6, PWP1, WARS1, SFSWAP, PGK1, EXOSC9, REV3L, NR2C2AP, PCF11,
CHMP1A, NAT10, REXO1, MRPS26, PPP1R35, TRNAU1AP, HCAR1, WDR73, AURKB, TMEM203, KDM1A, PFDN1, DHX16, TIMMDC1, TMEM259, KIFBP, PPOX, DDX6, COQ5, RPP38, IL3, COA5, NECTIN4, ARX, MGRN1,
SEC16A, RBMX2, RIPK1, HJV, GALNT6, SMC5, RPS27, PSMG1, ABCA2, GFM1, RBM42, NRDC, EFNA3, CELA1, VPS13D, SASS6, RBM14, RAD51C, KCNJ9, TFAP4, MIS18A, KRTCAP2, DNASE1, KNL1, RFWD3,
EPRS1, BICDL2, RPUSD1, NSMCE2, MRPS31, TEDC2, GSPT1, HEXIM1, DECR2, CARM1, WDR70, TMEM161A, MAD2L1BP, HIGD1B, CDC20, AGAP2, FBXL16, EIF2B4, MED15, SEC13, GCN1, RHBG, UBE2O, TAF10, CCDC17,
TOR1A, OXA1L, TUSC2, ATG101, BLM, ACO2, ZNF276, WDR62, STAT5A, PDE4DIP, RTF1, WDR3, C2CD4D, NRDE2, PPP1R2, HAUS1, DNMT1, ENTPD2, ZC3H8, SGF29, LEMD2, MAT2A, ENTR1, XIAP, RPAP2,
PELP1, DPY30, ZBTB11, MXRA8, PPP2R1A, STT3B, ATP5PD, ZMYND10, KDM2A, TUBGCP5, ANAPC5, IFT140, IQCH, FIP1L1, SLU7, EIF4G1, UBQLN4, NOTCH2NLA, XRCC1, PI4KA, ACTR3, CNPY2, SURF6, GMPS, RBM10,
BRD9, PISD, PRELID1, MYBBP1A, BEST4, SCFD1, MRPS2, DOLK, SH3GL1, KREMEN2, MRPL43, BMS1, TADA2A, PAQR4, EIF4B, GANAB, NAPG, PYCR2, MAP3K11, IGFALS, NUBP2, CDC7, RNF40, TBCC, RTF2,
BCCIP, PSMD8, YTHDF2, RPL9, DROSHA, NDUFS5, TCOF1, DOCK7, EIF2S3, YARS2, GTPBP3, CPSF6, LARP1, NSRP1, CHCHD1, STIP1, ADAM15, SOX10, DBH, NEIL1, TAMM41, ZWINT, SRSF7, IRS2, NOM1,
SCNM1, PARP1, DND1, HARS1, LIMS1, COL5A1, BZW1, NUTF2, DIPK1B, CLTC, LINC02875, MRPL18, BRF2, ASRGL1, ARHGAP42, PLS3, DGCR8, MRRF, TMX2, IPO11, FMC1-LUC7L2, TTC24, TNPO1, NUP160, DHX30,
TNPO3, STAB1, SPCS2, CCNC, EXOSC1, ANTKMT, CZIB, PFDN6, AIFM1, EIF5, STAC3, RNF168, UBA1, AFG2B, PARD3, BRAP, BUD23, RIOK1, NOC2L, SETD2, NRARP, DDX19A, CPSF3, C16orf96, SYT11,
MRPL3, SUDS3, SKP2, BPTF, UAP1L1, ACTR8, HJURP, TRMT112, EIF5A, MUTYH, C1orf56, SIGLEC6, CAND1, CDC27, MRPL54, NXPH4, ALG8, RICTOR, TTI2, NFS1, NUMA1, FBXO42, MED20, FARSB, ACY3,
MEMO1, MON1A, IMMT, ZWILCH, DPH5, RNF8, VOPP1, RC3H1, WASF2, PDE12, NIPBL, NOCT, WDHD1, TMEM250, PRUNE1, SEC63, MRPL55, RIF1, ZCRB1, ARHGEF17, BRIX1, LYPLA2, GTF3C3, CWC22, PRAP1,
CSPG4, PYM1, RPRD2, POLR3E, SRRT, SENP6, PTGDS, GRSF1, NFE2L3, RPL41, ELMO2, RHOA, COG1, ZDHHC18, ZBTB2, CAMK2G, KCNC4, ATP5MK, TSACC, ATN1, POLG, CBLL1, ANGPTL8, RBM22, TAF2,
SMPD3, ZNF595, NOL10, C1orf216, TMEM242, FAM230A, MED21, TRIM46, SNRNP70, TRAF7, BCAS2, POLR1D, KCNH3, NUDT4, NOL12, IPO9, OTUD4, A1CF, RTN3, CACNA1B, DIABLO, UBAP2L, PPP1R1A, VIRMA, DAZAP1,
FAM220A, STT3A, PSMC4, MED13L, GEMIN7, EIF2S2, MYBL2, SPATA31J1, SLC12A7, EME2, SFR1, TDG, TRIAP1, TOMM20, SSNA1, PDZK1, SLX4, PPA1, SMS, COX20, RMI2, ASNS, LARP4, GGPS1, JUN,
CSTF3, DHX38, USPL1, CTNNBL1, MRGBP, PDSS2, FANCC, FBXO5, GTF3C4, POLR2A, SETD1B, NDUFA1, C1QTNF8, NDUFS3, RPAP3, MORN3, PCYT1B, RNASEH1, WBP1, MARVELD1, VHLL, SNRPE, CEP57, FDX2, RPS3A,
CLDN6, NUDT21, MIS12, CTDSP2, CDC42, VPS72, GID8, SYF2, CDC26, ACADM, POLR1F, TMEM167A, SIX2, NFE2, ATP6V1G1, UNCX, MARCHF9, VENTX, TAF7, RNF208, ELP1, TIMM29, DDX53, ARHGDIA, ATF7,
SPRTN, RMI1, ATR, B4GALNT1, USP39, MOB4, MED27, SLC6A8, PARL, MED31, BAK1, MBD6, EIF2B2, NACA, DBF4B, DLGAP5, MSMB, UTP18, PSMF1, USF2, DRG1, AMHR2, VDAC2, NFU1, ITGB7,
MLF2, PTDSS1, ANAPC1, COPS2, SP1, NEFH, DMAC2, NDUFAF1, MTX1

Screen: Cell-essential genes in an NF1 KO mutant background in HEK293-A, Mutation: NF1 (ETG4763) KO
Authors screened for genes essential in an NF1 knock-out HEK293A cell line
Cells: HEK293-A (Embryonic Kidney Cell Line)
Setup: Timecourse, 21 Days, Mutation: NF1 (ETG4763) KO
Phenotype: cell proliferation
